Organism: Homo sapiens
Source: KnockTF
Method: differential expression after knockdown or knockout of a transcription factor or cofactor; direction is not given

Most changed genes, in the source's order (500):
KRT78, STOX2, SCNN1B, DPYSL5, LOC100240735, DPP6, SIDT1, TBC1D9, MOG, RPPH1, ADAM12, CHRFAM7A, SRL, PAQR5, PSD3, LILRB4, DTX1, SPOCK1, TNC, MPPED2, CD300LG, NOS1, ZNF423, PADI1, GRIK3,
ZMAT4, ZHX2, CLEC7A, CHRNA3, LILRB1, LPP, TNS4, OR4D9, EGFR, SLC47A1, EFEMP1, ATP6V1G2, KCNQ2, LOC388942, PAX5, LMO3, CNDP1, LTF, OR11A1, KCNIP3, GPX2, PRDM6, KLK5, FHL1, PROM2,
GGTLC2, CHIT1, NLRP3, BDKRB2, MYO3A, SEPTIN4, COL2A1, SPSB4, ADCY2, VSTM2L, NOVA1, GDPD4, B3GALT5, PRELP, LAMA2, B3GAT1, CXCR1, OPN1SW, GRIA2, LOC100130950, LY6G6C, MTUS2, PARVG, FREM2, FAT3,
RSPH10B, CDYL2, TMEM174, SNAP91, ZNF385B, UMOD, KCNH6, ARSI, MTUS1, ITK, KCNJ10, RUFY4, ABCG4, ABCC12, HUNK, GBX1, ESR1, DDX25, HOXD3, MRO, DOCK1, LRRC15, CD34, RIMKLA, EPS8,
PODN, TAGAP, OR10P1, SLC1A3, RGS8, PADI3, SLC25A27, LSP1, COL21A1, LRP2, LRRC38, SGCB, UMODL1, ANKRD53, MATN3, FBXO40, SIRPB2, INSYN2B, ITPK1-AS1, AP1M2, CHST5, BNC2, CDH3, RIMS2, MYL11,
VCAN, SUSD5, DNAI4, TFEC, LRRN4, MYO5C, GPR65, CADPS, WBP2NL, INMT, BCAR4, H4C2, CYP2B6, NXNL2, WDR87, DNAH12, ATP1A2, ADA2, GRAMD1B, FNDC7, VAT1L, ZFP3, OR4D11, FAM153A, MYOC,
FRMPD1, PLPPR1, CNTN2, FLJ42393, SCARNA13, RASGRF1, ASB5, HTR3A, CDH6, AMOTL2, DBIL5P2, GARIN1B, SLC22A7, LCT, CBLIF, GJA5, KRT19P2, SEZ6, UBL4B, OR1K1, UPB1, PAG1, PRMT8, DPYSL3, CHRNA6,
GABRA2, AUTS2, GDNF, POTEC, CTNNA3, CES1P1, SEC14L3, SIRPB1, NR5A2, KLKP1, ABCC6P1, AZGP1, CGNL1, SLC24A4, ANKRD30BL, SGMS2, NSG2, ZFP28, SFRP2, DIPK2B, ABCA4, ARHGEF37, TBC1D29P, TFPI2, CCR6,
BCL11A, PTGFR, KLK3, SYT8, ABCA9, NEK10, TMEM132C, ZNF781, SPON1, KLK9, WWC1, ABCA10, ETV3L, DNAH9, USHBP1, PNMA8B, GATA4, SLC6A20, CD6, SGCG, DIP2C, B3GNT7, PKD1L1, ALOXE3, CYP8B1,
NACA4P, ELN, GLOD5, WWTR1, EDN2, JPH2, TTLL6, CCDC190, LOC339803, INSYN1, LTC4S, ATP8B1, ATP4A, PM20D1, MBP, SLC12A3, TFAP2C, RAET1K, ADAMTS12, PTPN3, ISM2, COL20A1, JAG1, CCN6, GALNT3,
PDE6A, VRTN, RHCG, IL22RA1, HMGA2, GLB1L3, HSF5, FCAMR, TIAM1, ATP6V0A4, GPC5, ABCC8, SLC13A5, PRPS1L1, NHERF4, DLGAP2, COL27A1, RTN1, FLI1, AQP2, TCEAL7, GCNT1, MDFI, SEZ6L, ZNF704,
SLC9A7, LIPA, RIPOR2, LY9, ABCG5, KCNJ16, ITIH3, C1orf115, TGM4, TTC24, PCBP3, PIK3R5, SLC6A1, CRNN, SH3BP4, FMN1, SOX30, GARIN3, FAM20C, OR6S1, NECAB2, ACSM2A, ANTXRL, NRCAM, GPM6B,
RBP1, CELA3A, LRGUK, GJA4, CACNG5, RFX4, GNLY, KLHL31, C20orf173, AMOT, DSG3, MAEL, UNC80, NR1I2, L3MBTL4, PRKACG, ACOX2, ONECUT1, KRT86, NAALADL2, NKX2-5, RNLS, BTBD17, OR2H1, ARHGEF38,
FCN3, CRX, CCKBR, EPHA10, KLRG2, COL4A6, ROBO4, SLC22A6, HLA-G, MYO10, RASD2, RRN3P2, RARRES1, SLC19A3, SLIT2, PTH1R, MNDA, PLAAT5, EPHA1, COX7A1, ANKK1, CACNB4, MEGF11, CA7, UPK2,
B4GALT6, ATP10B, TUBA3E, ALOX15, PRICKLE2, CALHM1, KRTAP5-3, ATXN1, POU5F1P3, KLF17, CDHR3, SYT6, GJB3, FLJ45079, TLX1NB, P2RX3, SLC5A11, NPTX2, KRT77, PLXNA4, PLA2G2D, SFTPA2, CAPN11, BEAN1, GPR148,
FOXC1, CREB3L3, ADAM7, TNR, ARG1, CSMD2, BICC1, MAGEA10, GRM4, SACK1C, ANGPTL2, ADAMTS18, GALNT13, CDH18, CRIP3, CYP39A1, SLC26A7, ACTC1, GOLGA6A, TCHH, PRTG, GSDMA, MYO1H, PCARE, RIPK4,
LRRC55, MIXL1, COL25A1, SLC35F1, HRNR, ARRDC5, LOC100289650, LINC02249, EMX2OS, ZNF486, RAB36, PLPP1, DTX3, TFF1, HGFAC, GEM, H4C1, FAM149A, LCN6, CX3CL1, SOX21, CPA4, ERMN, ADAMTS17, ZNF829,
DIO2, NLRP12, KANK4, RBPJL, CD36, HTR7, SAMD3, TMCO5A, SORCS2, ZNF471, ODF4, IDO2, EMBP1, TMOD4, ABLIM1, WFDC1, NLGN4X, OR2AG1, TRIM2, CLNK, SLITRK3, NXPH1, CSH1, TPH2, PDX1,
PART1, GRHL3, WDR72, PCDH7, MRGPRF, RGS7, KCNQ3, CAVIN3, JPH1, ALDH3B2, SLC22A11, CSH2, LOC284632, OR2A7, ADRA1D, DGCR5, COL16A1, LILRB5, SPP1, LARGE1, ME3, ABI3BP, KRTAP24-1, HLA-L, SPRR3,
PRDM9, HRH2, RAPGEF4, SOBP, LAMA4, CLIC5, IGSF22, MYT1L, ACSM2B, PI15, MALL, PHLDB2, SVOPL, SPMIP6, GALNT17, TAS2R41, SLC4A9, OR2Z1, PALLD, KIR3DX1, DOCK5, KRT4, GATM, CMTM7, H3C3

Perturbed factor: STAT5A (DataSet_02_72)
